# CPC014 SKB 24H-hy-11005-10.0

Organism: Homo sapiens
Source: Enrichr library LINCS L1000 Chem Pert
Set type: genes differentially expressed after treatment with a drug or compound
Resource: https://clue.io/

Up-regulated or higher (52):
NQO2, RBCK1, PNLIPRP2, EHD2, DNAH9, ADRA2B, HIF1A, EPB41L1, AKIRIN2-AS1, IL21R, LAG3, BRAP, ITGB3, PMPCA, GCAT, CASP6, ANAPC5, RAB27A, ERG28, PPP1R16B, ALOX5AP, CYP3A43, DRD1, NRF1, BMP3,
KCNJ12, GEMIN2, RARB, CCND2, NRTN, NRSN2, FAM174B, PAGR1, EPS8, BBS10, ADRB3, DDX4, GTF2H2B, NR2F6, NPBWR2, WFDC8, ST3GAL6, P2RY14, DPF2, ADRA2A, NFX1, KRT4, LDLR, AKR1A1, EPS15,
PMP22, PGAM1

Down-regulated or lower (47):
- ACOX1 (acyl-CoA oxidase 1)
- ADCK2 (aarF domain containing kinase 2)
- AK2 (adenylate kinase 2)
- AKT1 (AKT serine/threonine kinase 1)
- ALDH9A1 (aldehyde dehydrogenase 9 family member A1)
- ALDOA (aldolase, fructose-bisphosphate A)
- ARHGEF3 (Rho guanine nucleotide exchange factor 3)
- ASAP3 (ArfGAP with SH3 domain, ankyrin repeat and PH domain 3)
- CALM1 (calmodulin 1)
- CAT (catalase)
- CCL19 (C-C motif chemokine ligand 19)
- CDC23 (cell division cycle 23)
- CDKN2D (cyclin dependent kinase inhibitor 2D)
- CLEC1B (C-type lectin domain family 1 member B)
- CLEC7A (C-type lectin domain containing 7A)
- CPNE3 (copine 3)
- CREB1 (cAMP responsive element binding protein 1)
- CTNNA1 (catenin alpha 1)
- DNAH17 (dynein axonemal heavy chain 17)
- DTNA (dystrobrevin alpha)
- DYNC2LI1 (dynein cytoplasmic 2 light intermediate chain 1)
- EEF1D (eukaryotic translation elongation factor 1 delta)
- EFCAB11 (EF-hand calcium binding domain 11)
- EIF1AX (eukaryotic translation initiation factor 1A X-linked)
- EIF5A (eukaryotic translation initiation factor 5A)
- EPAS1 (endothelial PAS domain protein 1)
- ESRRA (estrogen related receptor alpha)
- EZH1 (enhancer of zeste 1 polycomb repressive complex 2 subunit)
- FGF2 (fibroblast growth factor 2)
- FLOT1 (flotillin 1)
- FNDC3B (fibronectin type III domain containing 3B)
- FUBP1 (far upstream element binding protein 1)
- GHITM (growth hormone inducible transmembrane protein)
- GNAQ (G protein subunit alpha q)
- HAVCR1 (hepatitis A virus cellular receptor 1)
- HHLA1 (HHLA1 neighbor of OC90)
- HOXB8 (homeobox B8)
- IMPDH1 (inosine monophosphate dehydrogenase 1)
- LGR4 (leucine rich repeat containing G protein-coupled receptor 4)
- LHX1 (LIM homeobox 1)
- MFNG (MFNG O-fucosylpeptide 3-beta-N-acetylglucosaminyltransferase)
- NUP133 (nucleoporin 133)
- PLEKHH3 (pleckstrin homology, MyTH4 and FERM domain containing H3)
- RNMT (RNA guanine-7 methyltransferase)
- TBC1D9 (TBC1 domain family member 9)
- WDR83OS (WD repeat domain 83 opposite strand)
- ZMYM2 (zinc finger MYM-type containing 2)
